# CPC007 A549 6H-ag14361-10.0

Organism: Homo sapiens
Source: Enrichr library LINCS L1000 Chem Pert
Set type: genes differentially expressed after treatment with a drug or compound
Resource: https://clue.io/

Up-regulated or higher (35):
- ABCA5 (ATP binding cassette subfamily A member 5)
- ADCK2 (aarF domain containing kinase 2)
- AKAP13 (A-kinase anchoring protein 13)
- APOA1 (apolipoprotein A1)
- APOE (apolipoprotein E)
- ARHGAP25 (Rho GTPase activating protein 25)
- ART3 (ADP-ribosyltransferase 3 (inactive))
- ATP2B4 (ATPase plasma membrane Ca2+ transporting 4)
- BBS7 (Bardet-Biedl syndrome 7)
- BNIP3L (BCL2 interacting protein 3 like)
- CCND2 (cyclin D2)
- CD40 (CD40 molecule)
- CDK16 (cyclin dependent kinase 16)
- CLIP1 (CAP-Gly domain containing linker protein 1)
- CTBP2 (C-terminal binding protein 2)
- DDB2 (damage specific DNA binding protein 2)
- DYRK3 (dual specificity tyrosine phosphorylation regulated kinase 3)
- GNL3L (G protein nucleolar 3 like)
- HOXB9 (homeobox B9)
- KDM3A (lysine demethylase 3A)
- LIPA (lipase A, lysosomal acid type)
- MVP (major vault protein)
- NOL3 (nucleolar protein 3)
- ODR4 (odr-4 GPCR localization factor homolog)
- P4HA2 (prolyl 4-hydroxylase subunit alpha 2)
- PLSCR2 (phospholipid scramblase 2)
- PLXNA1 (plexin A1)
- RAD50 (RAD50 double strand break repair protein)
- RFPL2 (ret finger protein like 2)
- RFX1 (regulatory factor X1)
- RIMS2 (regulating synaptic membrane exocytosis 2)
- SLC29A1 (solute carrier family 29 member 1 (Augustine blood group))
- STUB1 (STIP1 homology and U-box containing protein 1)
- TBC1D1 (TBC1 domain family member 1)
- WT1 (WT1 transcription factor)

Down-regulated or lower (44):
IPPK, BCAM, MISP, HNRNPH2, HLA-DRA, AGK, CLOCK, PPID, DENR, CDC14B, CTSE, CPNE6, PTPN13, ADCY2, FMO2, FRZB, KCTD5, APEX1, PSORS1C2, LDAH, APOC1, BZW1, ESR1, FBXO7, DENND3,
ASIC2, TJAP1, MPP3, APMAP, CYLD, CD164, POLD4, TUBB6, HAX1, HNRNPH3, CROCCP3, ASGR1, ADH5, ZFAND5, CD8B, DSN1, KCNK5, ENPP1, FOXG1
